Organism: Homo sapiens
Source: Enrichr library L1000 Kinase and GPCR Perturbations
Set type: genes differentially expressed after knockdown, knockout, mutation or overexpression of the named gene
Resource: https://clue.io/

Up-regulated or higher (300):
ABL2 ACOX1 ACVRL1 ADAM22 ADAM28 ADGRB3 AJAP1 ALOXE3 ANP32A-IT1 APAF1 APOL5 APOM ARHGAP32 ARHGDIG ASCL3 ASMTL-AS1 ATG12 ATN1 ATP1A2 ATP8B3 AZGP1 B3GALT1 B3GALT5 BAIAP2L2 BCAP31
BCO1 BDKRB1 BPI BPNT1 BRSK2 BTN2A3P C10orf95 C8G CA5B CACNA1E CACNB1 CAMK2A CASP10 CASP2 CBL CCDC144A CCZ1 CD1A CD1C CD37 CDH12 CDH3 CDKL5 CEP295 CEP41
CHAT CIITA CNGA1 CNGA3 CNGB1 CNOT4 CNTNAP3B COQ8B CRACDL CRYGA CSF1 CSH1 CSH2 CSHL1 CWH43 CXCR5 CYP2D6 CYP2F1 CYSLTR1 DBF4B DCAF7 DCTN4 DDR1-DT DENND2A DENND4C
DIPK2B DIXDC1 DLG2 DNAH3 DNAJC17 DNMT1 DRICH1 DSTNP2 DUS2 DYM EDN1 EFHC2 ELOVL5 ELP6 EML2 ERN1 ESRRB F11R FAIM FAM186A FAM20B FAM215A FAM76A FAM90A1 FGF21
FGF8 FKBP4 FLJ11292 FLJ20712 FLJ42627 FRAS1 FSHR FUT9 GAST GATA3 GATC GEMIN8 GFER GJA3 GJA5 GNRH1 GNRHR GPALPP1 GPLD1 GPR68 GPR75 GPR88 GRHPR GRID2 GRM3
GRM5 GTF2H2B H3C2 HADHB HBP1 HCG9 HCN4 HCRTR2 HLA-DMA HS6ST1 HSPB3 ICOSLG IKZF1 IL12RB1 INSIG1 INSL5 KCND3 KIAA0509 KIF5A KIR2DS4 KITLG KLF8 KLHL35 KRTAP2-4 KRTAP9-9
LAMB4 LIMK2 LINS1 LMAN1L LOC100128640 LOC100131298 LOC220077 LOC51145 LRTM1 MAPK8IP1 MAPKAPK5-AS1 MAST1 MBTD1 MCF2 MCM3AP MFAP1 MINDY2 MIP MLLT1 MMP17 MRNIP MSMB MTERF4 MYLK3 MYO15A
MYO7B MZB1 NEU3 NEUROG1 NEUROG3 NGLY1 NLGN3 NMUR1 NPIPB3 NPM1 NPVF NXPH3 NXPH4 ONECUT1 OR10J1 OR1D2 OR3A1 OR7C1 ORC4 OSBPL7 PBOV1 PCDHGA11 PDE6A PDZRN4 PERP
PFDN6 PHEX PI15 PIAS1 PIBF1 PIK3R5 PITPNM3 PITX3 PKD1L1-AS1 PLA2G2F PLA2R1 PLIN2 PMFBP1 PNMA3 POU6F2 PPBPP2 PPP1R37 PPY PRDM9 PRKAG2 PRPS1L1 PRSS21 PTPRN2 RANBP1 RARS1
RASA2 RASGRF1 RAX RBFOX1 REL RFX1 RGS20 RGS7 RPE65 RRN3P1 RUNX1T1 SCAND2P SCN8A SCRT1 SEC14L3 SETDB1 SH2D3C SLC17A1 SLC17A3 SLC1A3 SLC23A2 SLC26A10P SLC34A2 SLC6A11 SLC7A2
SOX1 SPG11 SPIDR SPMAP2 SQOR ST8SIA5 SYT12 TAS2R3 TAS2R7 TBL1Y TBXA2R TEX41 TFAP2A THAP3 THAP9 TMEM151B TMEM74B TNNI3 TOP3B TOPBP1 TOX4 TP73 TRIB1 TRIM23 TRIP11
TRPV5 TUB TUBA3D UBC UBE2B UBFD1 USP46 VENTXP1 WDR7 WNT3 WNT4 WNT5A XIAP YWHAH-AS1 ZNF221 ZNF224 ZNF264 ZNF287 ZNF304 ZNF322P1 ZNF440 ZNF471 ZNF557 ZNF770 ZNF839

Down-regulated or lower (300):
FAH, EBP, OPA1, ZSCAN16, ORC5, SYP, UBAP2, BRD7P3, CD44, CD8B, KIF2A, SNTB2, CDC42BPA, DDX50, RAB5A, KHDRBS1, RPL32, PIGC, WWOX, SRSF6, CRTC1, CZIB, OS9, RPS20, RPIA,
POLA1, ARMCX4, AARSD1, CDK4, ZNF75D, LIMK1, SBSPON, KCTD2, JADE2, TRIB3, SEC61A1, NIN, DNAJC9, TUSC2, AKAP10, FAM110D, DALRD3, GP6, H2AX, C11orf21, GP5, GAPVD1, FGFR1, PIN4, PLPPR2,
SLC1A5, ZAP70, MDFI, EDNRB, SPATA20, CORO7, PIGF, OLFML3, RPLP0, TNK2, PSMA7, S100A13, ATP6V1G1, NAP1L1, RPLP1, MSL3, PGRMC2, SHBG, COX11, KLK12, EMP1, STK38, MPZL1, COA3, EIF2AK1,
CEMIP2, ELOVL1, CCR6, ATMIN, PUS7L, AAR2, MPG, WDR11, ARAP2, PPP3CB, CCN6, XPA, CXADR, ROM1, PHF2, C14orf93, TUBD1, SHOC2, NKX6-1, DCAF8, SMG5, HTT, PLXDC1, SERGEF, MKRN7P,
THTPA, GPR45, MAPKAP1, ELAVL1, BMP1, KRT38, GIPC1, RPL22, UBL4A, NUDT7, DNAAF5, AP5S1, LDAF1, TBC1D19, GBA1LP, FAM149A, SPDL1, GPC1, FOXL1, SMARCAL1, FAM120A, ZDHHC3, MPRIP, ACACA, RNF126P1,
BTAF1, GLRA1, IFI35, P3H1, PSME3, GIMAP4, CBX3, RABL3, IDS, SLC18A1, SAP30, ARHGAP28, GRIK5, DYRK1A, MAF, RUFY3, OR2H2, ARPC5, SLC39A1, GTPBP3, VCP, HIF1A, CDC14B, PARN, DDX46,
CHCHD3, CCDC25, EIF4E, PIK3CB, NUDT1, MRPS33, CCDC93, METTL3, TMEM222, SMAD2, MAML1, HDAC7, POU3F1, B4GALT2, RBP3, WDR59, CLIP4, BTK, KCNH2, AARS1, B3GAT3, NOL6, TYRO3, FBXL2, FAM89B,
ACTR1A, SNRPF, PPFIA4, RPS4X, C2CD5, RANBP10, NPY1R, LARP4, RBM15, LMCD1, NME1, SORBS3, PRSS22, GFOD3P, RASGRP2, BMS1, NELL1, TMEM80, USH1C, MEIS3P1, DUS1L, PFDN4, GTF3C1, LRRC20, FAM222B,
PCNX4, KPTN, ARL2, C1orf159, CCDC134, NACA2, KPNA3, COQ10B, ZBTB14, GTF2F2, LDHC, CHST3, PGAM2, CLDN16, CFL1, DOCK6, TMEM168, SIX5, BORCS6, TMEM238L, HNRNPA1, SMO, ANKRD40, HAND2, PFKFB2,
EIF1, PAK4, EIF2B1, NDUFAF5, GNAS, SLC4A2, METTL13, TBKBP1, PTGS2, CLTC, RALY, UBE2H, XPO1, CDC25A, DNAJC12, GYPB, PTPA, PIP4K2C, EXOSC9, PLCG1, CIAPIN1, SNX11, GUCA1B, EIF4G2, RPS4Y1,
GRTP1, OXA1L, NPAS1, R3HDM1, ICMT, ZNF3, RPL41, DDX19A, IL24, METTL1, STX2, TMPRSS11D, TMEM11, EEF1A1, SNRNP27, NMI, N4BP3, NAA38, DYRK2, ATF1, TRMO, B4GALT1, DPH5, NUDCD3, ACTR1B,
SNRPD1, TMEM43, CAPZB, B4GALT7, TSFM, RPS23, KRT8P12, SCN5A, GIPR, LUC7L, INTS15, GIT1, AOC2, RNFT2, NUP188, PRSS1, VWA1, RPS18, P3H4, NCBP1, TRAV8-3, ADGRE5, TOP3A, NPAS2, COA1

Gene list: GPR55 knockdown 96h HEPG2
